Monocrotaline_NCI-H1792
Homo sapiens, Harmonizome dataset Tahoe Therapeutics Tahoe 100M Perturbation Atlas

Monocrotaline perturbation in NCI-H1792 cell line (Tahoe Therapeutics)

Set type: drug perturbation
Association: gene-drug perturbation associations by differential expression of gene following drug perturbation
Measurement: gene expression by RNA-seq

Increased expression (100):
NAMPT SOD2 FNDC3B GPRC5A FAM13A RBMS3 PCBP2 GOLGA4 SMAD3 TRIO NAV2 GRB10 USP34 KDM2A UBR5 PRELID2 ZNF292 CXCL8 SDK1 AGAP1 RBM39 HSP90AB1 NBAS HELZ RUNX1
FHIP1A GBE1 UBA6 EFNA5 HIVEP2 RICTOR FBXL13 DLG1 ANXA1 ASCC3 PDK3 PARP8 KMT2C NGLY1 COG5 BIRC6 LIMCH1 ESYT2 TAS2R14 ATP13A3 TMTC2 MAP2K1 PIAS2 OGA DSCAM
EGFR PIK3C2A PPFIBP1 PJA2 DOCK5 RBPJ FLNB LRRC49 AKAP12 SEC23A GALNT18 SPAG9 YEATS2 SIK3 HIF1A SRP54 PICALM KANSL1 MCL1 ZNRF1 WDPCP GPC6 CNOT2 NFAT5 LDHA
PTPN14 RB1CC1 HNRNPA1 SEC24A SUCO GPHN PHLDA1 CTNND1 SBF2 RERE PTPRJ NEDD4L SERPINE1 ITCH MYOF CACNB4 COPA AKAP9 UBC NPM1 SETD5 TENT4A PDE4D ZFAND3 RAB8B

Decreased expression (100):
- TMSB10 (thymosin beta 10)
- FN1 (fibronectin 1)
- GLCCI1 (glucocorticoid induced 1)
- FTL (ferritin light chain)
- GAPDH (glyceraldehyde-3-phosphate dehydrogenase)
- CD55 (CD55 molecule (Cromer blood group))
- PTMA (prothymosin alpha)
- RPLP1 (ribosomal protein lateral stalk subunit P1)
- HMGA2 (high mobility group AT-hook 2)
- TIMP1 (TIMP metallopeptidase inhibitor 1)
- RPS19 (ribosomal protein S19)
- NRG1 (neuregulin 1)
- NTN4 (netrin 4)
- MT2A (metallothionein 2A)
- RPL36 (ribosomal protein L36)
- NRP1 (neuropilin 1)
- RPLP2 (ribosomal protein lateral stalk subunit P2)
- TFPI2 (tissue factor pathway inhibitor 2)
- TPT1 (tumor protein, translationally-controlled 1)
- RPL35A (ribosomal protein L35a)
- VIM (vimentin)
- PITPNC1 (phosphatidylinositol transfer protein cytoplasmic 1)
- LOX (lysyl oxidase)
- CAMK1D (calcium/calmodulin dependent protein kinase ID)
- DPYD (dihydropyrimidine dehydrogenase)
- SCD (stearoyl-CoA desaturase)
- ITGA2 (integrin subunit alpha 2)
- SERPINE2 (serpin family E member 2)
- CYP1B1 (cytochrome P450 family 1 subfamily B member 1)
- RPS29 (ribosomal protein S29)
- ANTXR2 (ANTXR cell adhesion molecule 2)
- S100A6 (S100 calcium binding protein A6)
- ARHGAP5 (Rho GTPase activating protein 5)
- SEMA3A (semaphorin 3A)
- WSB1 (WD repeat and SOCS box containing 1)
- VRK2 (VRK serine/threonine kinase 2)
- SYT1 (synaptotagmin 1)
- LTBP1 (latent transforming growth factor beta binding protein 1)
- RPL31 (ribosomal protein L31)
- CLMP (CXADR like cell adhesion molecule)
- IER3 (immediate early response 3)
- PSD3 (pleckstrin and Sec7 domain containing 3)
- RPS21 (ribosomal protein S21)
- RAI14 (retinoic acid induced 14)
- CDH13 (cadherin 13)
- RPL37A (ribosomal protein L37a)
- RPL34 (ribosomal protein L34)
- S100A9 (S100 calcium binding protein A9)
- TPST1 (tyrosylprotein sulfotransferase 1)
- PRRX1 (paired related homeobox 1)
- COXFA4L3 (cytochrome c oxidase associated subunit FA4L3)
- ZNF804A (zinc finger protein 804A)
- WLS (Wnt ligand secretion mediator)
- PTPN12 (protein tyrosine phosphatase non-receptor type 12)
- EGR1 (early growth response 1)
- RAB27B (RAB27B, member RAS oncogene family)
- RPS3 (ribosomal protein S3)
- SOX4 (SRY-box transcription factor 4)
- NHS (NHS actin remodeling regulator)
- OSMR (oncostatin M receptor)
- RNF213 (ring finger protein 213)
- LOC102724023 (glutamine amidotransferase class 1 domain containing 3B)
- RPL19 (ribosomal protein L19)
- GLIS3 (GLIS family zinc finger 3)
- ZEB2 (zinc finger E-box binding homeobox 2)
- HLA-B (major histocompatibility complex, class I, B)
- HS2ST1 (heparan sulfate 2-O-sulfotransferase 1)
- BMERB1 (bMERB domain containing 1)
- MECOM (MDS1 and EVI1 complex locus)
- HIPK2 (homeodomain interacting protein kinase 2)
- RASAL2 (RAS protein activator like 2)
- TRPS1 (transcriptional repressor GATA binding 1)
- ITPR1 (inositol 1,4,5-trisphosphate receptor type 1)
- RPL32 (ribosomal protein L32)
- RPL12 (ribosomal protein L12)
- CSGALNACT1 (chondroitin sulfate N-acetylgalactosaminyltransferase 1)
- PTGIS (prostaglandin I2 synthase)
- HEG1 (heart development protein with EGF like domains 1)
- RAB13 (RAB13, member RAS oncogene family)
- EIF1 (eukaryotic translation initiation factor 1)
- ANK3 (ankyrin 3)
- RPL18 (ribosomal protein L18)
- RPL36AL (ribosomal protein L36a like)
- RPS25 (ribosomal protein S25)
- AHNAK (AHNAK nucleoprotein)
- LHFPL2 (LHFPL tetraspan subfamily member 2)
- PLCB1 (phospholipase C beta 1)
- RPL36A (ribosomal protein L36a)
- CUX1 (cut like homeobox 1)
- FBN1 (fibrillin 1)
- ABCA6 (ATP binding cassette subfamily A member 6)
- GPCPD1 (glycerophosphocholine phosphodiesterase 1)
- PRSS23 (serine protease 23)
- H1-0 (H1.0 linker histone)
- RPS13 (ribosomal protein S13)
- CDK14 (cyclin dependent kinase 14)
- PAPPA (pappalysin 1)
- RPS12 (ribosomal protein S12)
- STXBP5 (syntaxin binding protein 5)
- TBL1X (transducin beta like 1 X-linked)
